Organism: Mus musculus
Source: Enrichr library RNAseq Automatic GEO Signatures Mouse
Set type: genes differentially expressed between conditions of a GEO RNA-seq study

Up-regulated or higher (250):
A930033H14Rik Abca1 Abcb1b Abcc2 Ace Acox1 Adgrd1 Agt Ahsg Aif1l Alkal2 Amigo2 Ankrd9 Ap4b1 Apoa1 Apod Arhgap36 Arhgef37 Arrdc5 Atoh8 Atp13a1 Bicd1 Bmal1 Bmp10 Bnip3
Btg3 Cbs Ccl6 Cd163 Cd164l2 Cdkn1a Celf2 Chpf2 Chrdl2 Clec4d Cnppd1 Cntf Cp Cpne7 Cpne9 Cracd Crebbp Cry1 Csrnp1 Cyp1b1 Cyp2b10 Cyp2d10 Cytl1 Dclre1b Dcun1d3
Ddit4 Ddx24 Depp1 Dhtkd1 Dio2 Dnajc7 Dpep1 Dtnbp1 Dusp5 Ecel1 Eef2k Efhd2 Ehhadh Ell Elovl3 Errfi1 Etfbkmt Fam107a Fam227a Fbrs Fbxo31 Fgf18 Fhl1 Fkbp5 Fmo2
Folh1 Foxc1 Foxk1 Fstl4 Gabarapl1 Galnt15 Gata2 Gm10638 Gm15280 Gm7276 Gnrhr Gpr135 Gpr162 Gramd1b Grid1 Grina Gse1 Has1 Hecw2 Hif3a Hivep1 Hrk Hspb1 Ifrd1 Igf1r
Igf2bp2 Igfbp3 Il1r1 Il31ra Inmt Irs2 Itgb3 Kcnk3 Klf13 Klf15 Kyat3 Lao1 Lcn2 Lct Lman1l Loxl4 Lpl Lrp1 Lrtm2 Luc7l Lvrn Lyve1 Mafb Maff Maml2
Map3k6 Med13l Mfsd2a Mindy1 Mlxipl Mocs1 Ms4a4a Mt1 Mt2 Mtarc1 Muc2 Musk Mustn1 Mybbp1a Myh7 Myl9 Mylip Myo3b Myot Myrip Neb Nopchap1 Npas2 Nppb Nptx1
Osmr Pak3 Pappa Pappa2 Papss2 Pdgfc Pdlim3 Pdzd2 Peg3 Per1 Perp Pfkp Phactr4 Phka1 Pim1 Pitx2 Pla2g4b Plcd1 Ppp1r1a Prodh Proser2 Prss23 Ptgds Reg2 Rgs9
Rimkla Rnf128 Rorc RP24-560O24.2 Rrp12 Ryr3 S1pr1 Saa3 Safb2 Selenoi Serpina3n Sfxn3 Slc10a6 Slc12a3 Slc22a12 Slc38a1 Slc39a8 Slc3a2 Slc43a3 Slc6a6 Slc7a8 Slc8a1 Slit1 Smad6 Sorbs3
Xdh Spock2 Sptbn5 St3gal5 St8sia5 Sult1a1 Sun2 Syne3 Synm Tatdn2 Tbc1d5 Tbx3 Tcf23 Tead4 Tent5b Th Thsd7a Timp4 Tlcd1 Tmbim1 Tmem119 Tmem171 Tmem41a Tmem52 Tnni1
Tnni2 Trabd2b Trem2 Trhr Trib3 Trim9 Trmt1 Trnp1 Trpv4 Tsc22d3 Ttll11 Txlng Ube4b Usp25 Uts2b Vit Vmn1r-ps128 Wipi2 Ybx3 Zbtb16 Zdbf2 Zfp839 Zhx3 Zim1 Zswim4

Down-regulated or lower (250):
Acaa1b, Acad8, Ackr4, Acyp1, Adam11, Adamts16, Adamts17, Adi1, Akap5, Akr1b10, Angptl1, Apln, Aplnr, Arsi, Atad2, Atat1, Aunip, Bbln, BC029214, Bcl6b, Brca1, Bub1, C1qtnf2, Ca3, Cacybp,
Camk2b, Ccdc90b, Ccne2, Cd1d1, Cd200, Cd209f, Cd209g, Cdc42ep2, Cdh23, Cdkn2c, Cenpa, Cep20, Chn2, Chst7, Cks1b, Clec11a, Clec3b, Clec4b1, Coasy, Col14a1, Col15a1, Col26a1, Creb3l3, Crybb1, Cryz,
Cst9, Ctxnd1, Cx3cr1, D2hgdh, Dbp, Dcaf4, Dhrs7, Dll4, Dtl, Dusp19, Dut, E2f1, Echdc3, Ecrg4, Ect2, Eda2r, Eef1akmt1, Efemp2, Egfl8, Ercc6l, Esco2, Esm1, Espl1, Esr1, Etfrf1,
Fabp2, Faim2, Fam131a, Fam151a, Fam178b, Fam81a, Fap, Fcrl2, Fndc1, Folr2, Foxm1, Fundc1, Galm, Gas2, Gatm, Gcsh, Gdf5, Gfra3, Gkn3, Glb1, Glb1l2, Glod4, Gm16505, Gm266, Gm28044,
Gm5627, Gng10, Gng11, Gpr137, Gvin2, Gypa, H2az2, H2bc4, H2bc6, Hacl1, Hexa, Hic1, Hmgn2, Hsd11b2, Ier5l, Igf1, Ing4, Islr, Isoc2b, Itgb6, Itih5, Iyd, Jchain, Kcne5, Kif11,
Kif14, Kif20b, Kit, Kpna2, Ky, Lamtor2, Lep, Lgals12, Lhpp, Lipc, Lpar1, Lrrc55, Lum, Luzp2, Mcm10, Mdga1, Mdk, Metrn, Mex3b, Mgl2, Mid1ip1, Mis18bp1, Mme, Mmp23, Mrgprh,
Mrpl28, Msra, Mtln, Mxd3, Myct1, Ndn, Negr1, Neurl1b, Nos2, Nrep, Nrn1l, Nsmce1, Nts, Nubpl, Nudt13, Nudt2, Nusap1, Olfml3, Olig1, Opcml, Oxld1, P2rx2, P2rx6, Papln, Paqr7,
Pbk, Pcca, Pcdh12, Pcdh17, Pcolce, Pde7b, Pdia4, Pecr, Per3, Phf19, Pi16, Pik3r3, Pimreg, Plaat5, Pm20d1, Pnpla3, Poln, Polr3k, Ppp1r3b, Ppt1, Prcp, Prkra, Prnd, Prps2, Prr11,
Ptn, Rab42, Rarres2, Rasl12, Rcn3, Rpa3, Rrm2, S100b, Sae1, Scn1b, Sdf2l1, Selenoh, Sema3c, Septin10, Serpinf1, Sez6l2, Sfrp4, Shisal1, Siae, Slamf9, Smc2, Smoc2, Steap3, Stmn1, Stradb,
Sulf1, Sumo1, Tbc1d31, Tcf19, Tff1, Tfrc, Tmem141, Tmem45b, Tmem88, Tmtc4, Tpst1, Trim10, Trp53i11, Tubb4a, Ulbp1, Umad1, Upk3b, Vars2, Vash1, Vwa1, Wee1, Wfdc21, Xpnpep2, Zfp872, Zfp931

Gene list: Atrial Fibrillation Scn1B Null GSE152617 1
Study: GSE152617
